Organism: Homo sapiens
Source: BioGRID ORCS
Library: GECKO v2 (CRISPRn, knockout, Cas9)
Format: Pool, negative selection
Genes scored: 17627
Analysis: CERES
Hit criterion: Score.2 (FDR) < 0.05
Study: Aguirre AJ (2016), PMID 27260156

Hits (1595):
BUD31, ISY1, CCNA2, RPS19, KPNB1, FBL, POLR3A, RPL32, RPL13A, SPATA31A7, UBE2I, MYC, RBM39, NOP16, BRF1, PES1, ATP6V0C, POLR2D, RPL18, EIF3D, RPL38, SMU1, CTDP1, CDC45, CLEC18C,
GAPDH, HNRNPU, RPS28, RFC5, ALDOA, WDR82, NUP93, SNRPD1, LONP1, CTAGE8, RPLP0, PRPF38B, NUTF2, TCP1, DNM2, PSMB4, PRPF19, POLR2C, PMPCA, RPL3, GEMIN5, SFPQ, AK6, PLK1, PTPMT1,
AFG2A, RPL12, EIF3I, RPL37A, CIAO2B, RPS11, NDOR1, CDC16, CDC23, IMP4, NFS1, NELFB, CPSF2, NLE1, DARS1, GOLGA8N, CCT4, VPS28, EIF6, EIF2B2, PPP4C, RPL9, POLR1H, DHX15, PSMA5,
SF1, PAK1IP1, PSMA6, DTYMK, ASH2L, DHDDS, RPS20, HAUS3, POLR3H, IPO13, SNRPF, GMPPB, DDX41, METTL1, TRAPPC1, RAN, RPL23, MAD2L1, HARS1, KNL1, POLE2, RPS24, POLR3K, PSMB5, UFD1,
SF3B1, RNPS1, POLR2E, UPF1, UBL5, ENO1, NOP2, VCP, RPL34, RPS18, CHMP2A, PCNA, VPS25, ARIH1, BCAS2, DDX49, PDRG1, HAUS1, DHX9, LSM11, TOMM22, RPS5, RAD9A, CPSF3, PSMD8,
AGAP6, PSMB7, SKP1, HINFP, CCT8, NOP58, RFC3, LSM2, XAB2, SF3B4, NCAPG, SNRNP25, CHEK1, PPAN, RMP64, TRMT5, SNRPC, LARS2, RPL4, RACK1, MED8, COPA, TRIR, SNUPN, WDR33,
GNB1L, MED30, TPX2, TRAPPC8, ANAPC4, HEATR1, RPF2, PDCD2, EMC6, SPC24, EXOSC10, PSMD12, PRIM1, SYMPK, WDR83, AGAP5, CCT2, PSMB3, MAX, SART3, DBR1, CENPW, RPL36, MRPS21, PHB2,
GLE1, GPX4, ARMC7, RRM2, WDR3, GTF3C4, PCBP2, NAA25, GINS1, RPS13, SPOUT1, GTF3C1, TUBGCP4, GPN3, RABGGTB, NOP56, NAA30, INCENP, ARFRP1, RPP14, WDR74, RPS15A, AP2S1, RPA1, POLR3E,
PTPN23, DUT, TNFRSF13C, TBC1D3F, GBGT1, ST20-MTHFS, WDR59, FARSA, DDX21, SSU72, EXOSC8, RPL11, PABPN1, RSL1D1, PCID2, SNAP23, RAB10, TAF1B, POLD3, ABT1, INTS8, UBA3, ECD, TRMT112, IARS2,
LSM7, SNRPA1, PSMD14, TSR1, PSMB1, GAR1, WDR43, DDX20, SCD, NVL, NFYC, CDC20, CUL2, RPL6, CHAF1B, SBNO1, VARS1, TP53RK, CENPM, CRCP, RPS21, ATP6V0D1, CENPL, RBX1, HNRNPL,
ISG20L2, RPL8, RAE1, SRSF7, EIF2S1, UBE2M, TICRR, GTPBP4, YARS1, ANAPC2, GINS3, PSMC4, RPP38, NAA20, PCF11, ERCC3, PRELID3B, ATP2A2, EIF3B, EIF2B5, TAF8, YKT6, VHL, FNTB, ATP6V1B2,
WDR12, RBM14, SF3B5, SEC61A1, SRSF10, RMP24, HUS1, NUP153, PGAM1, NPAT, PRMT1, RCC1, SMC6, AASDHPPT, NUP85, CHMP6, NOM1, NSMCE3, RIOK1, PRPF6, EXOC8, CAD, SHQ1, RPA2, POLR1F,
DAD1, ELP6, ERH, BORA, ROMO1, UQCRC1, POLR3B, AFM, CSTF1, CDC7, EIF4A1, RSL24D1, PFDN6, SRP9, PCDHGA4, HSPE1-MOB4, POLR2L, KIF23, PSMD1, PSTK, SPC25, RTF1, RPAP2, MRPL57, HNRNPK,
NIP7, SMC4, ATP6V1H, USPL1, DDX59, PSMD7, EIF2B4, RBM25, PSMC3, SRSF1, RUVBL1, GRPEL1, NOL6, AURKA, IARS1, POLR2K, TPI1, RNMT, SKA1, U2AF2, ACTR6, BRD4, PTMA, SRSF6, NDC80,
RRP9, MRPL18, NOP10, NUS1, ALG2, RPS10, INTS9, ELOA3BP, SCAP, BIRC5, PELO, PHAX, PGS1, BARD1, RPP21, OSGEP, PABPC1, RANGAP1, SRSF11, KRAS, SMC2, RPL13, YY1, ORC1, WDR70,
HSPA8, RPS25, TXNL4A, NRF1, RRAGA, GTF2A2, CTU1, DDX27, WASF2, CAPZB, SNRNP27, NMD3, KAT8, NAE1, EIF1, ATP5PB, DIS3, HNRNPC, COPE, ECT2, ELP5, NUP35, CENATAC, XRCC6, MRPS24,
HYOU1, ORC6, RBBP4, UTP18, DHX8, NOP14, HMGA1, MARS2, CARS2, HSPA5, CSTF3, TBL3, POLR2B, DROSHA, KANSL2, EWSR1, POTEG, FARSB, CCDC12, RBM17, NCAPG2, SNU13, EIF3J, PEDS1, LETM1,
CDIPT, MTOR, LIN37, COA7, RPL15, RPL37, COPB2, PKMYT1, INTS6, RPA3, UBA52, CFAP20, DIMT1, EMC1, RPL7A, NAA38, BRAT1, NELFCD, GFER, SRSF3, MCM5, PRPF4, TARDBP, GPN2, RUVBL2,
STX18, WDR55, POLR1B, TOP2A, NSMCE1, POLD1, SLC7A1, UBA2, CTCF, RPS16, REV3L, TSEN54, RTEL1, GRWD1, MRPL53, MRPL39, GINS4, RPL19, VPS13D, CDCA8, LSM8, DCAF13, PPP1R12A, RPL7, YJU2B,
WDR4, RPL24, SARS1, NAA50, GFM1, POLR1C, ATP5F1A, NIFK, RPL31, TMX2, PPP1R10, CIAO1, XPO5, TPT1, RPN2, NOB1, METTL14, MED21, ANAPC5, KIF11, TINF2, TUBB, ELOB, COQ2, SNW1,
POP5, PTPA, NCBP1, RBBP6, MED9, GOSR2, MIOS, SRSF2, MCM6, CHMP7, EIF5, SACM1L, MIS12, ARL2, MFAP1, DHX33, COG4, DCTN5, WDR77, RPS27, PRPF8, EFL1, SLC7A6OS, PSMA7, RPL27,
TSEN34, SNAPC2, PPWD1, ACTR3, RTF2, E4F1, SNRPD3, SUPV3L1, ADPRS, STRAP, YBX1, EEF2, CMPK1, KARS1, TSG101, HMGCS1, RPL18A, VMA12, NEDD1, WDHD1, LTV1, DBF4, NPLOC4, AHCY, SS18L2,
TMA16, MSTO1, PSMA3, SYS1, DAP3, MDC1, SNRPB, COASY, DDX10, SMNDC1, SSB, PRPF38A, SRP54, MCM3AP, HAUS8, ANKRD52, GNL2, MED4, CSNK1A1, UBE2N, SMG7, GRHL2, DGCR8, MRPL10, TOMM20,
RPL27A, CRNKL1, IPO9, CRKL, GPATCH4, RPL30, DONSON, RPS8, BUB3, MED17, RPAIN, CEP97, NUDT21, PRPF40A, EIF2B1, NUCLEOLIN, CHMP1A, MAK16, VPS4A, GTF3C5, XRN1, POLR1E, TMED2, PCBP1, SLC25A26,
EXOSC7, MAT2A, CDK1, GGPS1, METTL16, PSMG1, ZMAT5, RTCB, DPAGT1, MED15, SEM1, HAUS4, SEC61B, GTF3C3, VRK1, ZSWIM8, WDR18, PPP4R2, PPIH, PPIL2, RPS29, MED31, VMA22, DHX36, TONSL,
VPS72, U2AF1, CHORDC1, NUP54, HYPK, GNL3, PA2G4, DNAJB6, DMAP1, TUBG1, ARPC3, LARS1, TIMM23, IL1B, RPL5, TADA3, SRP19, RPL29, SNRNP35, EXOSC2, DPH6, TUBA1B, TTF1, YARS2, RIF1,
SRPRA, RPL7L1, SUPT16H, RRP36, GUK1, NUP43, ATP5MF-PTCD1, DDX56, POLR2I, MTG2, CFAP298, MCM4, POP7, STRIP1, NELFA, NOL12, HSPE1, LSM4, RPLP1, POLD2, TMA7, FDX2, MED19, RFC4, ARCN1,
NARS2, PFN1, CMTR1, TRAPPC3, SNRNP40, DOLK, UTP25, SMC5, MED11, DDX46, QARS1, CCNH, NEDD8, ZBTB17, NRDE2, PIK3R2, HSP90B1, RNF4, NUP133, PPP2R1A, TUT1, MZT1, UTP4, GABPA, TRIAP1,
NPIPA5, SOD1, SUDS3, URB1, RAD51, MCM7, RFX5, SOHLH2, EXOC7, COPS6, CABIN1, EXOSC5, THOC3, UTP20, ZFP82, RPL35, SPNS1, NCAPH, CHERP, MED26, DIRAS3, FEN1, TKT, TBP, CSE1L,
PFDN5, SPDL1, EIF3L, VPS51, PDCD11, PRPF39, TUBE1, GET3, NUTM2A, VMP1, AIRIM, AHCYL1, TRAIP, UTP3, BCLAF1, GAK, WDR75, INTS2, ARPC4, PGD, IDI1, SEH1L, TTI2, NFYB, TEKT2,
NSMCE2, EIF4E, PKM, NUF2, STT3A, SNRPG, ELP3, PPP1R8, ATP5F1B, BDP1, TOMM40, DHPS, ELOF1, PPIL1, CDT1, WASHC2C, TIMM29, DNLZ, SOD2, GARS1, DDX52, PPP1CB, RPL26, UBA5, HSCB,
PSMG4, NUP62, ACTL6A, EXOSC6, CTU2, RRP15, ATP1A1, PHB1, TFAM, NKTR, HJURP, PSMG3, COMMD3, FURIN, NOL8, USP7, RPS14, CDK2, MRPL54, SNRNP70, DNAJA3, DDX19A, TEFM, ELP2, WDR1,
SUPT6H, RPF1, TUBGCP3, PFDN2, SEC61G, SREK1, TRAPPC4, TRIM6-TRIM34, SON, USB1, SRRT, SRRM2, AURKB, DYNLRB1, NSF, SSRP1, MRPS6, TUBB4B, HID1, FXN, PSMB2, DRC5, EIF4A3, COG3, EIF3A,
UAP1, NXF1, SCO2, CDC37, MAD2L2, EEF1B2, TBCA, CENPE, POLRMT, PNKP, PRPF31, LIPT1, OIP5, ACTG1, HOXC9, DDX55, PUF60, DDX6, IL1R2, HSPA9, TSEN2, YEATS4, GET4, POLR2H, RRAGC,
CKAP5, CENPC, MASTL, PSMD4, NDC1, ELOC, SARS2, SEMA6B, PPP2CA, PPIL4, ATP5PO, DHX35, VARS2, SART1, NAPA, ISCA2, SP1, PSMD3, EIF3G, SETD1A, DNAJC8, RPS23, UBE2Q1, DDX39B, MRPL40,
PGP, COX4I1, LENG1, ZNG1E, LRRC2, TAF12, NDUFS5, COPS4, DDB1, NIPBL, GTF3A, CDC123, TIMM17A, MRPS12, DARS2, EIF2S2, MCM2, SPCS3, DDX5, DHX38, SDAD1, GPR61, PSMC5, PSMA4, DPH3,
RFK, KCTD10, H3C13, IMP3, COG1, MRPL34, RPS3, TAMM41, SLC3A2, H2AZ1, MED22, NSUN4, PDCL3, POLR2A, MDN1, PSMD2, RPL14, TTK, UBR4, DDX24, MTRNR2L1, LIG4, MYBBP1A, H2AC13, RSBN1L,
GTF2B, ARGLU1, ZCCHC9, WDR7, SNRNP48, EEF1G, FOXP4, ETF1, N4BP2, CDC27, SLC39A10, UQCRQ, VPS33A, OGA, BRI3, PMM2, TMEM258, TAF13, BRF2, KAT6A, MRPS28, ARHGAP11A, PRPF3, STX4, CWC22,
CCSER1, RNGTT, RPL35A, TTI1, CDK9, MAP3K11, POLR2J3, SNIP1, AAMP, RAD21, UBB, MYBL2, SENP6, MRPS18A, LTO1, TTC27, PMPCB, HTRA2, HOXD13, IST1, RPS7, RPLP2, RPS15, PWP2, TAF3,
TANGO6, HMGB1, THOC5, UXS1, NCAPD3, IDH3A, MTRNR2L3, SDHC, CIAO3, RBM42, CTNNBL1, CCDC59, TAMALIN, CENPK, H2AC12, GEMIN2, GGT1, C4A, SIN3A, SF3A3, GTF3C2, COPB1, ACTR2, EIF4G1, TIMM10,
TCOF1, PSMC2, CPSF6, ACSL3, DDX42, KANSL1, WBP11, RPAP3, HEATR3, EIF2B3, RABGGTA, RARS2, DHFR, HDAC3, LHFPL5, PGK2, NDUFS8, DDOST, MIS18A, TRMT6, CLPS, TXN, HSP90AB1, COL8A2, SFSWAP,
VCL, SLC25A3, GLMN, GSPT1, NDUFAB1, NUFIP1, THOC1, SGO1, GPS1, MRPS16, ATP6V0B, MRPL38, DGCR6, ZNF705G, RPL28, DCTN3, TAF5, HNRNPM, PSMA1, CEP85, SP2, H3C14, KDM8, SRCAP, NHLRC2,
TICAM2, CUL1, GADD45GIP1, SNAPC3, RBM18, UBIAD1, ZPR1, CAP1, PPP2R3C, GEMIN6, MFN2, CA5A, DIDO1, RPS26, CCT3, ATF4, ELP1, CTSK, COPS3, GTF3C6, EIF3K, MRPS11, SNF8, ANAPC15, PCDHA1,
NUBPL, MEPCE, RRP1, TIPE2, UQCRFS1, SMPD3, FBP1, ATP5ME, NARS1, ALG1, H2AC7, MRPL44, HECTD3, KIN, URGCP, TUBGCP6, SDHD, GALNT17, CENPH, CLP1, UTP15, NDUFB10, TARS2, RNASEK, DNAJB12,
PTPN11, SNRNP200, MRPL17, MINDY1, TMED7, CNOT3, HOXD10, CINP, CEBPZ, THAP12, MARS1, RPE, RBP3, NGDN, STIL, BAP1, EP400, PSMD6, POLR2J, MED6, INTS15, CARS1, DYNC1H1, DSN1, PSMC6,
TRIM74, DHX16, IK, RPRD1B, COX15, TOP1MT, SASS6, TMEM53, MED23, PDCD2L, GJB2, EMC3, USP39, DCPS, NDUFS2, RBM14-RBM4, CDK12, CWF19L2, TRNT1, THOC7, EED, SMG6, SRP72, CHMP4B, WRAP53,
CYBRD1, SPRR2B, PNO1, PYROXD1, RRM1, H2AC20, LAMTOR3, TSLIG2, TBCC, BRPF1, UBE2K, RAB1B, GNAT1, ZBTB35, FDPS, CACTIN, TIPARP, INTS13, OGDH, TRUB2, GTF2H3, RPS17, CCRL2, DTL, PISD,
WEE1, UQCR10, PTTG1, CNOT2, SYNPO2L, RBBP5, WDR73, WARS2, LRP5, ABHD16A, ELL, POLR2F, ERBB3, LRR1, RUMY1, SRP14, BYSL, HNRNPF, MRPS25, TEDC1, MVK, FIP1L1, PIGW, RANBP1, PSMC1,
MNAT1, SMARCA5, EXOSC9, GGTLC1, ESPL1, ANAPC10, RPS9, ACTR10, EXOSC4, NSA2, TNPO3, TFPT, H3-3B, FOXD4L4, BUB1B, ERCC2, ARID5B, CLCNKA, RBM12, ABCF1, NUP42, POLR2G, COQ4, KRR1, REXO1,
UBE3D, VDAC2, KCNA10, ICE1, CCT6A, CALM3, MCM3, CYP4B1, EXOSC3, LGALS9B, NUMA1, PRRC2A, USP17L5, COG2, THAP11, PHF12, RPTOR, NUP107, NUDT16L1, RPS12, NUP155, NDUFAF3, PRP4K, MRPL23, USP14,
SMARCB1, ALG14, PDCD5, BMS1, CHMP3, EBNA1BP2, NASP, ATG9A, CDC73, JMJD6, VPS29, CCT5, DUOXA2, PLEKHG2, RIC1, KRTAP9-2, LIN52, ABCE1, SAP30BP, EAPP, MED20, KTI12, TOR2A, LPO, TIPIN,
PCDHA8, MED7, POMP, U2SURP, AKIRIN2, PPRC1, FPGS, RAB43, CFL1, MRPL21, ZNF658, XRCC5, NOL11, CASR, YIPF3, AFG2B, NUP160, BANF1, FDX1, OR11H4, OR4F16, PLGLB1, ALG10B, DNTTIP2, HECTD1,
DDX18, NOC4L, RBM8A, PRAMEF14, H4C15, DHODH, CSRNP3, NUDT17, SH2B1, RNF144B, TSFM, CERS1, EFNA3, ADAMTSL4, GOLGA2, SCYL1, SCFD1, HORMAD2, THAP1, MRPS23, OSBP, SMC3, CYCS, PPP6C, XRCC3,
PPIE, DOT1L, ZNF503, NOL9, PNPT1, SLC12A5, RBM22, SNRPA, MRPL41, RPL36AL, SPATS2, RAB6C, SPATS1, ARF1, ANAPC11, TFRC, SEPHS2, MRPS31, MARCHF3, LIAS, CCNC, TPR, UNC50, RPUSD4, ALG11,
IPO5, GTF2E2, SMARCD1, DET1, MRPS34, USP5, SMARCC2, MAP3K19, DRC2, MRPS10, TEN1, GNA14, CYP4X1, LAMTOR2, RND1, INO80E, PSMA2, UROD, MGRN1, INKA2, SAP18, DMRTB1, PDZK1, RPL17, STIP1,
LSM3, RPL10A, USP17L13, FAM86B2, ESS2, EHBP1L1, OR4F4, HS6ST1, PKN2, RASA3, FTSJ3, ORC5, RHPN1, TRA2B, PSME2, HSPA13, TTC28, NFRKB, KEAP1, PARM1, IL17RC, GEMIN7, NCR2, RRS1, MYF6,
MTCL2, PRELID1, ADO, ZXDC, TSLIG3B, MMP24, MRPL30, CSNK2B, TSR3, MRGBP, LYPLA2, XRCC2, OLA1, NUBP1, MRPS18B, NDUFAF7, GMEB2, XRCC4, RPP40, EIF5B, MAP3K7CL, PRPH2, SACK1H, SGF29, FLCN,
KPNA2, LAMTOR5, COA5, RORC, DDX17, MRPL47, RPL23A, DNAAF10, PFAS, THAP7, SNAPC5, SHLD2, ZNF830, SF3A2, FH, BCS1L, FGF19, MTG1, MRPL42, NDUFAF5, TFAP2E, SMARCE1, SMIM29, FMC1-LUC7L2, CYB5B,
CERS4, CDK11A, TOP1, CHCHD10, SKA3, FARS2, DTD2, SLC7A5, SRL, INTS1, CDC5L, FBXO5, OR5A1, CNOT1, RPGRIP1, FBP2, SARNP, ANKLE2, BTAF1, PITRM1, ACO2, GPHRA, NEU1, VPS54, AHCTF1,
PRDX1, GBF1, COX7A2, FASTKD5, WDR46, PCNX3, CENPN, RNASE9, FAM229A, SREBF1, MRPL36, WDR25, NDUFA13, WAPL, VPS18, SF3B2, BCL7B, MDM2, GRAP, LINC03124, SLC4A7, LURAP1, THG1L, ADAT3, LYZL6,
TSLIG1, SYVN1, MYO1E, ORM1, REX1BD, NDUFAF1, AMIGO1, PLCB2, ELAC2, MRPL12, NELFE, BCCIP, CACNG4, RNF151, SLC5A10, PCSK9, PCSK7, COA3, WAC, CNIH2, TPBG, AP2M1, RAB17, NAPG, FKBPL,
DDX47, FUS, CCDC117, BET1, ANKRD42, ATG14, FOXM1, ACTB, DNAJC17, FOXD4L6, SLC25A19, CALHM2, CXADR, HIRA, ZNF721, COX6C, PMVK, PPP1R13L, NBAS, GMFG, TBX21, FADS1, CCNP, INTS3, ZNF335,
ZMYND10, DDR1, STN1, ASF1B, CYFIP1, PEX10, VPS35, C11orf58, SLC22A17, TEDC2, PLPP1, COQ5, SRSF4, AARS1, TAF7, SNAPIN, POLR1G, NPM1, GINS2, MRPS30, PROCA1, BRCA1, NDUFS3, GPX7, NOL10,
PPP1R15B, POP4, MRPL4, VEZT, SIX2, HEMK2, SLTM, NUP58, TRAPPC5, COX17, POTEF, DUS3L, ADSL, NRG2, PEX13, LINGO4, APRT, MESD, KIF20B, NDUFV1

Screen: Cell-essential genes in NCI-H1373
The 33 cell line GeCKOv2 dataset from PMID:27260156 was re-analysed using the CERES method in PMID:29083409 and this CERES dataset was loaded into ORCS. To identify gene hits at an FDR < 0.05, ORCS estimated FDRs for the CERES GeCKOv2 dataset using customized gold-standard positive and negative sets of genes. The custom positive set included genes essential in at least 90% of cell lines in both the CERES Avana dataset (PMID:29083409) and the 10 cell lines included in Bertomeu et al. (PMID:29038160). The custom negative set included genes essential in zero cell lines from one of the two datasets and in <=10% of the other dataset. Genes scoring among the top 1,500 in >10% and at least two cell lines in either of the following three studies were further filtered from the negative set: PMID:27260156, PMID:27760321, PMID:28162770.
Cells: NCI-H1373 (Lung Cancer Cell Line)
Setup: Timecourse, 21 Days
Phenotype: cell proliferation
